CPC001 HCC515 6H-bis-tyrphostin-10.0
Homo sapiens, Enrichr library LINCS L1000 Chem Pert

Set type: genes differentially expressed after treatment with a drug or compound
Resource: https://clue.io/

Up-regulated or higher (54):
ABR, ADI1, AHNAK, ALDH6A1, AOX1, AP1M2, APBA1, ARHGAP28, ARPC2, ASPH, ASPN, ASS1, ATOX1, ATP6V0B, ATP8B2, BBS4, BGN, CAPZA2, CCHCR1, CD33, CD86, COLGALT2, COPA, CRBN, CROCC,
DDX47, DHX29, DNAI2, EHBP1, EPB41L1, FXYD7, FZD7, GNA11, HEBP1, HOXA11, HTRA1, IL16, ILK, KLHL35, KLK5, KRT10, LDB3, LHX2, MCM3, NFIB, NPDC1, OPRM1, OTUB1, PLEKHH3, PTMA,
RAD9A, RREB1, SLC26A1, TAFAZZIN

Down-regulated or lower (99):
- ABCB6 (ATP binding cassette subfamily B member 6 (LAN blood group))
- ADAM17 (ADAM metallopeptidase domain 17)
- ADAMTS7 (ADAM metallopeptidase with thrombospondin type 1 motif 7)
- ADAR (adenosine deaminase RNA specific)
- ADD3 (adducin 3)
- AHCYL2 (adenosylhomocysteinase like 2)
- AKAP13 (A-kinase anchoring protein 13)
- AP2B1 (adaptor related protein complex 2 subunit beta 1)
- APEH (acylaminoacyl-peptide hydrolase)
- AQP1 (aquaporin 1 (Colton blood group))
- ARFGAP1 (ARF GTPase activating protein 1)
- ARFGEF1 (ARF guanine nucleotide exchange factor 1)
- ARID4A (AT-rich interaction domain 4A)
- ATXN2L (ataxin 2 like)
- AURKA (aurora kinase A)
- BCL2L13 (BCL2 like 13)
- BTF3P11 (basic transcription factor 3 pseudogene 11)
- C2 (complement C2)
- CASKIN2 (CASK interacting protein 2)
- CASP1 (caspase 1)
- CCND2 (cyclin D2)
- CD68 (CD68 molecule)
- CEP68 (centrosomal protein 68)
- CLU (clusterin)
- COPS7B (COP9 signalosome subunit 7B)
- COPS8 (COP9 signalosome subunit 8)
- COPZ1 (coat protein complex I subunit zeta 1)
- CUL3 (cullin 3)
- DDX28 (DEAD-box helicase 28)
- DICER1 (dicer 1, ribonuclease III)
- DNPH1 (2'-deoxynucleoside 5'-phosphate N-hydrolase 1)
- EBF2 (EBF transcription factor 2)
- EDNRB (endothelin receptor type B)
- ENSA (endosulfine alpha)
- ETNPPL (ethanolamine-phosphate phospho-lyase)
- FAM182B (family with sequence similarity 182 member B)
- FOXD2 (forkhead box D2)
- GABBR2 (gamma-aminobutyric acid type B receptor subunit 2)
- GAPDH (glyceraldehyde-3-phosphate dehydrogenase)
- GTF2I (general transcription factor IIi)
- HNRNPD (heterogeneous nuclear ribonucleoprotein D)
- HUNK (hormonally up-regulated Neu-associated kinase)
- HUS1 (HUS1 checkpoint clamp component)
- IGF1R (insulin like growth factor 1 receptor)
- IGFBP1 (insulin like growth factor binding protein 1)
- IMPDH1 (inosine monophosphate dehydrogenase 1)
- INO80B (INO80 complex subunit B)
- INPP1 (inositol polyphosphate-1-phosphatase)
- INPP5B (inositol polyphosphate-5-phosphatase B)
- INTS9 (integrator complex subunit 9)
- IPO7 (importin 7)
- ITGB4 (integrin subunit beta 4)
- ITM2B (integral membrane protein 2B)
- ITPR2 (inositol 1,4,5-trisphosphate receptor type 2)
- JAG2 (jagged canonical Notch ligand 2)
- KATNA1 (katanin catalytic subunit A1)
- KCNJ12 (potassium inwardly rectifying channel subfamily J member 12)
- KCNS3 (potassium voltage-gated channel modifier subfamily S member 3)
- KIF18B (kinesin family member 18B)
- KNG1 (kininogen 1)
- KRAS (KRas proto-oncogene, GTPase)
- KRT4 (keratin 4)
- LDLRAP1 (low density lipoprotein receptor adaptor protein 1)
- LOX (lysyl oxidase)
- LRRC15 (leucine rich repeat containing 15)
- MAGEB2 (MAGE family member B2)
- MIA2 (MIA SH3 domain ER export factor 2)
- MPP3 (MAGUK p55 scaffold protein 3)
- NCR1 (natural cytotoxicity triggering receptor 1)
- NPM1 (nucleophosmin 1)
- NRF1 (nuclear respiratory factor 1)
- ODR4 (odr-4 GPCR localization factor homolog)
- OSGIN1 (oxidative stress induced growth inhibitor 1)
- OXA1L (OXA1L mitochondrial inner membrane insertase)
- P4HA2 (prolyl 4-hydroxylase subunit alpha 2)
- PGAM1 (phosphoglycerate mutase 1)
- PGRMC1 (progesterone receptor membrane component 1)
- POLR2I (RNA polymerase II subunit I)
- PRY (PTPN13 like Y-linked)
- PSME4 (proteasome activator subunit 4)
- PTPRC (protein tyrosine phosphatase receptor type C)
- RAB11B (RAB11B, member RAS oncogene family)
- RAD50 (RAD50 double strand break repair protein)
- RELB (RELB proto-oncogene, NF-kB subunit)
- RRAGA (Ras related GTP binding A)
- RTF2 (replication termination factor 2)
- SERPINA6 (serpin family A member 6)
- TMEM258 (transmembrane protein 258)
- USP29 (ubiquitin specific peptidase 29)
- WASHC3 (WASH complex subunit 3)
- WNT7A (Wnt family member 7A)
- WSB2 (WD repeat and SOCS box containing 2)
- ZNF783 (zinc finger protein 783)
- ZNF79 (zinc finger protein 79)
- ZNHIT2 (zinc finger HIT-type containing 2)
- ZNHIT3 (zinc finger HIT-type containing 3)
- ZNHIT6 (zinc finger HIT-type containing 6)
- ZSCAN12 (zinc finger and SCAN domain containing 12)
- ZSCAN32 (zinc finger and SCAN domain containing 32)
